Organism: Homo sapiens
Source: Harmonizome dataset Carcinogenome Chemical Perturbation Carcinogenicity Signatures
Set type: small molecule perturbation
Association: gene-small molecule perturbation associations by differential expression of gene following small molecule perturbation
Measurement: gene expression by L1000 assay

Increased expression (17):
- TOPBP1 (DNA topoisomerase II binding protein 1)
- ADO (2-aminoethanethiol dioxygenase)
- E2F2 (E2F transcription factor 2)
- AGL (amylo-alpha-1,6-glucosidase and 4-alpha-glucanotransferase)
- SNAP25 (synaptosome associated protein 25)
- TBPL1 (TATA-box binding protein like 1)
- EDEM1 (ER degradation enhancing alpha-mannosidase like protein 1)
- PEX11A (peroxisomal biogenesis factor 11 alpha)
- SV2B (synaptic vesicle glycoprotein 2B)
- CCNA1 (cyclin A1)
- HERC6 (HECT and RLD domain containing E3 ubiquitin protein ligase family member 6)
- GNA15 (G protein subunit alpha 15)
- STMN2 (stathmin 2)
- NSG2 (neuronal vesicle trafficking associated 2)
- GABRA1 (gamma-aminobutyric acid type A receptor subunit alpha1)
- NRBF2 (nuclear receptor binding factor 2)
- SLC12A5 (solute carrier family 12 member 5)

Decreased expression (9):
- NPDC1 (neural proliferation, differentiation and control 1)
- TES (testin LIM domain protein)
- DNAJA3 (DnaJ heat shock protein family (Hsp40) member A3)
- DSG2 (desmoglein 2)
- CTNND1 (catenin delta 1)
- MSMO1 (methylsterol monooxygenase 1)
- TIMP1 (TIMP metallopeptidase inhibitor 1)
- MEST (mesoderm specific transcript)
- FBXO21 (F-box protein 21)

Set: CRCGN015_MCF10A.WT.HP_24H:N14
cobalt sulfate heptahydrate 33.43 um perturbation at 24 h in MCF10A.WT.HP (Carcinogenome)
